Gene set: MCF7 KI16425 100NM 24H
Species: Homo sapiens
Database: Enrichr library Sciplex Drug Perturbation Signatures 2025
Set type: genes differentially expressed after treatment with a drug or compound
Resource: https://jaspar.elixir.no/

Up-regulated or higher (499):
MTCH2 RPL21 BASP1 TNKS ABHD18 TMC4 DDRGK1 TMEM54 RPL15 RABEP1 TAF15 PRKAR2A SYDE2 EYA2 PKM NRG3 TGIF1 COX7C SORT1 SFXN1 VCP ADAMTS19 FBXW7 COG8 SURF4
SPPL3 UBN1 LAMTOR1 SLC38A9 KLHL36 CD151 APPBP2 KIF1B AKAP9 ATRX TOP2A PXDN RPS7 DCBLD2 ATP1B1 ZNF367 FBXW11 CBX1 FRMD8 GPR137C IQGAP1 CHD1 TPX2 PRDX1 CENPB
ARSD DDX6 MTPN FGD4 ANKS1A ALDH7A1 EEIG1 ENO1 TP53 YTHDC1 SPTSSB STARD10 CTNNA1 RRAS2 ABCC1 RPS3 TAB2 ATG7 PSMB7 WDR59 CREBBP SLC38A2 LDLRAD4 ARL13B MECOM
OBSL1 SLC31A1 TGOLN2 ELP2 NDUFAF6 SEC31A SLC3A2 FAM193A UHMK1 TOM1L2 EIF4G3 RPL28 BAZ1B TGFB1 RPS15 DPP9 MAN1A1 KHSRP ATOSA ALCAM GRHL2 LMNB2 SRRM2 CADPS2 RANBP9
RPS14 EEF2 RPL27 DPP3 GSK3B ZNHIT1 ATL2 GSN KANSL1 H3-3B TRPS1 ARFGEF2 ARL6IP1 MYO5C AEBP2 SMG5 VPS72 LIN9 NOL10 CDPF1 DECR1 MIB1 NUSAP1 RPS9 CHKA
XPO5 CTSD MRPL13 ERBB4 HNRNPR MBTD1 NALF1 CBL EIF2AK3 PABPC1 STX6 BICDL1 PEDS1 ISOC1 SLC9A1 MKI67 TRAF3 SLC6A4 GRID1 LATS1 WDR81 CENPX ANAPC11 PGPEP1 SET
ZFR GAPDH PIP5K1A AOPEP MUC1 RPS11 PCYOX1 OGFOD1 FBH1 LAMA5 ASH1L CHFR P4HB RPS12 RNF216 SMG1 CPA6 NOPCHAP1 CCND1 RNF41 CTBP2 ZHX3 TMEM238 MYH14 SATB2
HDAC3 RIGI PARK7 HS2ST1 PBRM1 RHOBTB3 PRKCI TBC1D9B SETX COG5 SLC39A11 NBEA KLHL24 STARD13 ZNRF1 AURKA SEPTIN7 RB1CC1 CTTN EIF2AK2 MBNL1 PUM1 LRCH3 OSBPL10 PTPN12
RPL18 CKAP5 ZSWIM5 CTCF SHMT1 RRM2B RAD23A YWHAB LGALS12 ESR1 RPS21 PAPSS2 AGPAT3 ARID3A KRT18 ZZEF1 HAGH EVL UBR5 PRSS23 PLEKHM2 SSBP3 BFAR HADHA SESN2
UCP2 FAM168A PTTG1IP PACS1 KIDINS220 KRT8 FLNA PSMA4 SYNE2 PRPF3 ATP1A4 PURB BUB1 SQLE MSI2 STAU1 TENT2 SEMA5A ABCC5 GATA3 NKTR TNPO3 POLR2J3 PSMA7 SNRPC
ORAI2 SLC2A10 AP2M1 OSBPL8 MUSK HP1BP3 C1QBP GPATCH2 NPAS2 CTNND2 NRCAM SP3 RPL7L1 UBL4A VPS36 SLC12A2 IRS1 AKAP13 CNKSR3 SHANK2 INPP4B KMT2A KYNU PSD3 PIEZO1
PPM1E FUS KRT19 LLGL2 PLS1 RPL9 CBX3 PIP4K2A R3HDM1 BTBD7 TMEM150C DSPP CEP192 UGGT1 ZFHX3 PUM2 BSG RPS5 REV3L GALNT11 RAB11FIP3 TRAM1 NSD1 HDGF ANKRD11
ANAPC16 PGCKA1 PSMD2 KAT7 MED13 TACC1 GIPC1 PAPOLA CDC27 COP1 CLINT1 RNASE7 ARID4A BOD1L1 ANLN NT5DC1 TMBIM6 MBOAT7 UBXN4 CDH18 EMB FOXO3 MPHOSPH8 CTDSPL2 SUMO2
ASTN2 MAP2K1 RBCK1 LYRM2 RPL7A PHACTR2 NFE2L1 UNK RPS6KB1 RSL1D1 ATP5F1D SCCPDH MTMR4 NUCKS1 CTPS2 RPN2 MRPL57 FLII GPRC5C ACTG1 UBE2R2 ATP2B4 MADD SLC25A29 WWP1
SETD5 CCDC14 ELF2 CCDC170 ASF1B RPS18 SFXN2 PATJ KDM6A SPICE1 MUC5B CDK8 MACROD2 KPNA6 EXD3 CENPF DIAPH3 AKAP1 TNPO1 TOR1AIP2 DHCR7 LSM14A SFTPA2 RALGPS1 TET3
NR2F2 TMEM60 ZER1 SKA2 ASCC2 HECTD1 LETM1 RPL3 TUBD1 WWOX TTC3 PLXNB2 RSF1 NSD2 BCAR1 CHURC1 HNRNPU PHIP TBC1D5 CXXC5 PHKB YY1 BAZ1A QSOX1 RAB3GAP2
BPTF MGAT5 GTF3A BIRC6 THBS1 RBM6 PRR14L RPS17 NAA25 TBL1XR1 RAD21 MYO5B CLOCK GATAD1 DLG5 KIFC1 RBFOX2 CLPTM1 BICD1 GYS1 GNB1 SPTBN1 CRK IPO7 TASOR2
DHTKD1 EPRS1 CAPZA1 UBR3 RPL19 PDZRN3 ARF1 S100A10 DNPEP TINCR CLTB PDS5B BCAS3 RPS2 RSL24D1 CCAR1 RPL23A FOXK2 AGFG1 FIGN TNRC6B LMBR1 ARHGAP11B CCDC92 S100A11
CFDP1 THRAP3 PLCB4 ACAP2 RPL18A SYAP1 PCDHB16 VASP MLXIP THUMPD1 KMT5B CERS4 ADCY8 DSTYK CSDE1 CHD9 PSMD8 USP8 SPG7 DIAPH1 OS9 GATAD2A TRAP1 MALRD1 CAPN7
DIS3L STK38 PKP4 SSR2 TRIM27 RP9 PRRC2C HDAC7 METTL15 KCNJ3 PBX3 MRPL37 PRPF6 ABTB2 AK3 SLC30A9 MRPS5 RPLP0 STXBP4 NR6A1 TROAP MAU2 UGDH TBX2

Down-regulated or lower (498):
SERPINA3, COX6C, SLC22A5, FANCC, GALNT10, PDE9A, RBMX, METTL16, SPIRE1, TMPRSS4, PHF21A, DENND4C, LARGE1, MYOF, SIN3A, B3GAT3, IGFBP4, SOX4, MMS22L, HECW2, XPO1, AVL9, LAMP2, SLC24A3, XRCC3,
SDK1, CLTA, MCC, AMZ1, RAB11A, AGAP1, PSMA5, DAAM1, GPD2, CLDN4, ZFP64, TXN2, DPP8, GAB2, FAM120B, CELSR1, FRYL, TPT1, MTHFD1, COL4A5, DOP1B, VPS8, PLEKHA7, RSRC1, RASSF8,
NMD3, LARP1, SERPINA2, IFITM3, JAK2, PRKRIP1, CRYBG1, OGA, KATNBL1, SPTLC2, FUT8, LRPPRC, GTF2IRD1, TMEM64, CLASP1, PREX1, HMGB1, NME1, RTN3, U2SURP, MBTPS1, PIP4K2C, TMEM116, SLC38A12, KAT6B,
BTBD9, SEC23A, FANCA, ELAPOR1, DST, TOR1B, IGFBP5, TARS3, USO1, RPS24, UTRN, ATAD2, GTF3C2, GLG1, SENP6, SIDT1, HDHD3, CEP350, TRMT2B, HACD2, APOD, ARIH1, SETD1B, RAB10, ZNF148,
HNRNPC, MYADM, PPP2R2D, ITPKC, PRKCH, ATP6V0D1, LAPTM4A, ZRANB3, NT5C3A, RNF149, ARMCX5-GPRASP2, RPLP2, SBNO1, PARD6B, UBN2, TUBB4B, MACF1, SYPL1, ZNF407, NUP153, KLHDC10, GPC6, TMED8, TLK2, RPS6,
BTRC, TM7SF3, HEATR6, OSBPL1A, SPSB1, RTF2, TPD52L1, VTI1A, PDE6D, TTC39B, NAP1L1, CLSTN1, P4HTM, XRN1, RAB3IP, SCAI, TAMM41, WAC, TP53BP1, KMT2C, ADNP, TCF7L2, PNISR, WARS1, PTMS,
DNAJC7, NR4A1, MAP3K2, LPGAT1, POLR2A, MACC1, PPIA, PICALM, CEP95, NAALADL2, KDM4C, UBC, ISG15, SYCP2, MAP2K5, NUP133, TRIM37, UBE2E2, LONP2, SYTL2, NEDD9, MLPH, SPPL2A, ABCG1, ITGB6,
HIVEP3, COL12A1, ANGEL1, SLC4A10, NHSL1, RNPEP, DHCR24, FREM2, SMIM44, MPG, HNRNPK, MYH9, INTS2, UBE2J2, TOGARAM1, RSBN1L, PPP6R2, PSMC6, TMSB10, TAPBP, PPP4R1, ATP9A, CHD6, PLCB1, METTL25,
RCOR1, PPP1R13B, DOP1A, TMEM120B, TRAPPC10, SHROOM2, RPS29, PAWR, RAB6A, SFMBT1, TRAPPC8, ATXN7L1, TMEM164, SIK3, ZNF331, VPS35, DHX32, RAB11FIP1, ERCC8, HDAC8, TEX10, TRAK1, SIL1, DTNA, FNBP1,
SEMA3C, RPRD2, RAD51C, DNAJC22, LITAF, WIPF1, SKP1, SPAG9, BRIP1, TAF2, LGALS3BP, FAM234A, INO80, UQCRC2, SREBF2, WHRN, PIK3R1, MYO9A, PPP4R2, RERG, LONRF2, FAM168B, TSC22D1, SMURF1, BMS1,
IQCE, FOCAD, OLA1, MECP2, TPM4, WDFY2, THOC7, AK1, ARSG, YWHAZ, DOCK5, GNAQ, SDCCAG8, TRIT1, PTGES2, UBB, CORO1B, LRP10, REEP5, FOXP1, TOM1L1, CAPZB, PTPRF, RNF150, CCNY,
FBXL18, MYO16, NECAB1, SRPK2, ARHGAP1, ATXN1, SMAD3, JARID2, TFRC, SLC20A2, SHLD2, RUVBL2, NUP54, SULF2, RSU1, FMN1, PUS1, LRIG1, ARHGAP35, LRRC58, ZNF292, FAM174B, FCHSD2, PPA2, BAZ2B,
MAPK8, NPEPPS, SLTM, CAMSAP2, CACNG4, NOS1AP, PRAG1, BABAM2, MED13L, BMP5, NUDC, RBM26, R3HDM2, FPGS, SERGEF, KCNK6, APBB2, ELOF1, HS3ST3A1, FGF12, TAC4, ADCY1, FBXO11, GFRA1, NCKAP5,
RPL27A, KIAA1671, SIPA1L2, IGF1R, USP3, MBD4, RAP1GDS1, SRGAP2, MAP4K5, SCRIB, BCL2, AHNAK, WDR48, AHI1, NVL, HOOK3, VSIG10, DIAPH2, ZDHHC12, RNASE3, TENM3, RPL30, MAML3, NAA35, RPL29,
TMEM161B, UACA, CCNL2, HELZ, HNRNPF, CSAD, WEE1, FZR1, GEN1, WASHC5, FAM13B, KPNA4, IDH2, KDM3B, EEIG2, RGS6, DYNC1LI1, PPP2R5E, NOP58, PRC1, TAOK3, COA1, GNG12, CMTM4, AREG,
MSH3, PIBF1, CALCR, EMP2, IFI6, DSTN, EMCN, MRPS27, SHISA9, PPDPF, TRIM25, TPR, SCD, HDLBP, GSE1, ARB2A, PLEC, NUP160, ERCC3, SLC7A2, CCSER1, INTS7, SINHCAF, HSF1, SMC3,
VAV2, ATP5F1B, PODXL2, ZNF518A, CST3, LDLRAD3, USP9X, DOCK1, GTF3C1, MYO15B, BRD4, SGMS1, SECISBP2, PLOD1, YWHAE, IP6K1, MKLN1, NCOA3, TACR1, JMY, STARD7, SRGAP1, MAP3K20, DHX15, ARHGEF4,
PPP1CA, BRWD1, SSBP2, NUP98, RNF38, BCAS1, NPLOC4, TBL1X, ASAP1, NCOR2, TFF1, NFIB, ADARB1, TASP1, PTBP3, EIF3A, PARD3B, DENND4A, ANKIB1, SLC25A37, NEDD8, CCT2, MREG, AP2B1, UGGT2,
SMARCA4, KPNB1, TMED10, ARHGAP24, ACTN4, LARP1B, CLIC4, TMEM178B, HIF1A, LRRFIP1, SLC9A7, SOS1, SKIC3, PRKAR1B, ZFYVE28, PSEN1, VMP1, ENSA, LAPTM4B, ITPRID2, MTDH, DICER1, NIPBL, GREB1, PLXDC2,
LRP8, WASL, PTPRJ, SH3BP5, TRIP12, GOLGA4, CELSR2, B4GALT1, TUG1, NPAS3, RAB8A, PPP1R1C, MAST4, PCLO, EZR, RARA, MCM7, MAP4K3, KDM2A, CGN, ATP2B1, ZC3H18, ZNF277
